Organism: Homo sapiens
Source: Harmonizome dataset Tahoe Therapeutics Tahoe 100M Perturbation Atlas
Set type: drug perturbation
Association: gene-drug perturbation associations by differential expression of gene following drug perturbation
Measurement: gene expression by RNA-seq

Increased expression (100):
- PDE10A (phosphodiesterase 10A)
- FNDC3A (fibronectin type III domain containing 3A)
- NR3C1 (nuclear receptor subfamily 3 group C member 1)
- SNAP25 (synaptosome associated protein 25)
- STXBP5 (syntaxin binding protein 5)
- PDE4D (phosphodiesterase 4D)
- CNKSR3 (CNKSR family member 3)
- STAT1 (signal transducer and activator of transcription 1)
- ASPH (aspartate beta-hydroxylase)
- SMOC1 (SPARC related modular calcium binding 1)
- TOX (thymocyte selection associated high mobility group box)
- SLC7A2 (solute carrier family 7 member 2)
- IVNS1ABP (influenza virus NS1A binding protein)
- PLCB1 (phospholipase C beta 1)
- PLSCR1 (phospholipid scramblase 1)
- MTAP (methylthioadenosine phosphorylase)
- TNFRSF21 (TNF receptor superfamily member 21)
- DCBLD2 (discoidin, CUB and LCCL domain containing 2)
- IRS2 (insulin receptor substrate 2)
- MDGA2 (MAM domain containing glycosylphosphatidylinositol anchor 2)
- MACF1 (microtubule actin crosslinking factor 1)
- NCKAP5 (NCK associated protein 5)
- EHBP1 (EH domain binding protein 1)
- UBE2QL1 (ubiquitin conjugating enzyme E2 QL1)
- PRKDC (protein kinase, DNA-activated, catalytic subunit)
- NLGN1 (neuroligin 1)
- EGFR (epidermal growth factor receptor)
- TRPA1 (transient receptor potential cation channel subfamily A member 1)
- GPATCH2L (G-patch domain containing 2 like)
- PBX3 (PBX homeobox 3)
- PARP14 (poly(ADP-ribose) polymerase family member 14)
- MX2 (MX dynamin like GTPase 2)
- PSD3 (pleckstrin and Sec7 domain containing 3)
- RALYL (RALY RNA binding protein like)
- SVIL (supervillin)
- SLC38A2 (solute carrier family 38 member 2)
- ANKRD17 (ankyrin repeat domain 17)
- SIK2 (salt inducible kinase 2)
- VCL (vinculin)
- UGGT2 (UDP-glucose glycoprotein glucosyltransferase 2)
- FAT1 (FAT atypical cadherin 1)
- SCFD2 (sec1 family domain containing 2)
- CNTNAP5 (contactin associated protein family member 5)
- TMED2 (transmembrane p24 trafficking protein 2)
- PDE4B (phosphodiesterase 4B)
- IFI6 (interferon alpha inducible protein 6)
- VPS13B (vacuolar protein sorting 13 homolog B)
- TEAD1 (TEA domain transcription factor 1)
- PARM1 (prostate androgen-regulated mucin-like protein 1)
- PTPRM (protein tyrosine phosphatase receptor type M)
- CARD18 (caspase recruitment domain family member 18)
- IMMP2L (inner mitochondrial membrane peptidase subunit 2)
- CPEB4 (cytoplasmic polyadenylation element binding protein 4)
- HDAC4 (histone deacetylase 4)
- TRMT11 (tRNA methyltransferase 11)
- AP3B2 (adaptor related protein complex 3 subunit beta 2)
- RABGAP1L (RAB GTPase activating protein 1 like)
- SP100 (SP100 nuclear body protein)
- TUFT1 (tuftelin 1)
- SPRED2 (sprouty related EVH1 domain containing 2)
- DSCAM (DS cell adhesion molecule)
- LSAMP (limbic system associated membrane protein)
- RNF213 (ring finger protein 213)
- GDAP1 (ganglioside induced differentiation associated protein 1)
- THADA (THADA armadillo repeat containing)
- BLTP1 (bridge-like lipid transfer protein family member 1)
- PDLIM5 (PDZ and LIM domain 5)
- BPTF (bromodomain PHD finger transcription factor)
- WWOX (WW domain containing oxidoreductase)
- BACH2 (BACH transcriptional regulator 2)
- LRMDA (leucine rich melanocyte differentiation associated)
- ARRB1 (arrestin beta 1)
- MBD5 (methyl-CpG binding domain protein 5)
- TOX3 (TOX high mobility group box family member 3)
- SGMS2 (sphingomyelin synthase 2)
- SFPQ (splicing factor proline and glutamine rich)
- SNX5 (sorting nexin 5)
- AOPEP (aminopeptidase O (putative))
- GLIS3 (GLIS family zinc finger 3)
- COMMD10 (COMM domain containing 10)
- BRIP1 (BRCA1 interacting DNA helicase 1)
- PHF14 (PHD finger protein 14)
- ANKRD36C (ankyrin repeat domain 36C)
- INTS7 (integrator complex subunit 7)
- RRM2 (ribonucleotide reductase regulatory subunit M2)
- DDX10 (DEAD-box helicase 10)
- BPNT2 (3'(2'), 5'-bisphosphate nucleotidase 2)
- ATM (ATM serine/threonine kinase)
- JMJD1C (jumonji domain containing 1C)
- LRRTM4 (leucine rich repeat transmembrane neuronal 4)
- PDK4 (pyruvate dehydrogenase kinase 4)
- PPIP5K2 (diphosphoinositol pentakisphosphate kinase 2)
- PMP22 (peripheral myelin protein 22)
- EFNA5 (ephrin A5)
- VPS13C (vacuolar protein sorting 13 homolog C)
- MTIF2 (mitochondrial translational initiation factor 2)
- ITGB3BP (integrin subunit beta 3 binding protein)
- IGF1R (insulin like growth factor 1 receptor)
- MEF2D (myocyte enhancer factor 2D)
- ARHGAP26 (Rho GTPase activating protein 26)

Decreased expression (100):
NDRG1, PTMA, HSP90B1, HSP90AA1, HSPA5, NALF1, DTNA, VGF, MAP1B, GPC6, RPS6, ENO1, CAMK1D, CALCA, TMSB4X, EGR1, GRB10, LOC112694756, PEG10, PKM, MATR3, PDIA3, FAM13A, PCCA, PLOD2,
FTL, GNAS, TPD52, HSP90AB1, IGFBP2, WDR45B, CHD7, SCG2, NCOR1, ROBO1, NFIA, RPS21, ADARB2, CACNA1A, RPS3, NCAM1, NAP1L1, RPL8, TNKS, PGK1, FOXC1, RPL23, HSPD1, TAX1BP1, SREBF2,
RPS25, RPS27, BHLHE40, RORA, EEF2, RAD21, ELL2, PDIA6, RPL19, PABPC1, RPL26, KTN1, RPL34, JAM3, RPL4, EGLN3, SINHCAF, SEPTIN7, SYT1, KIF26B, ONECUT2, PCBP3, EIF4A1, TNRC6B, CA8,
RPS16, ASH1L, RPL37A, RPS19, MSI2, SOX4, SF3B2, SRRM2, S100A9, PTK2, EIF1, RICTOR, GOLGA4, IGFBP5, RPS6KA3, TRIO, LMAN1, ZNF292, MORF4L2, SSBP2, EYA2, TPT1, UBB, P4HB, PPME1

Gene list: Palmatine (chloride)_SHP-77
Palmatine (chloride) perturbation in SHP-77 cell line (Tahoe Therapeutics)
